Organism: Mus musculus
Source: Enrichr library RNA-Seq Disease Gene and Drug Signatures from GEO
Set type: genes differentially expressed between conditions of a GEO RNA-seq study
Resource: http://www.ncbi.nlm.nih.gov/geo/

Up-regulated or higher (499):
Tcim, Bltp2, 9030619P08Rik, A1bg, Aacs, Abca1, Abce1, Abhd2, Acaca, Acly, Acnat2, Acot3, Acot4, Acsl3, Acsm1, Actb, Actg1, Adh1, Afmid, Agmo, Agt, Ahctf1, Ahcy, Ahcyl1, Ahsg,
Ak2, Ak3, Akr1c19, Akr1d1, Akt1, Alas1, Alb, Aldh1b1, Aldob, Amd1, Amfr, Amy1, Angptl3, Angptl8, Apob, Arf4, Arg1, Arl5a, Arrdc2, As3mt, Asl, Atf6, Atl2, Atosa, Atp13a3,
Atp1a1, Atp2a2, Baz1b, BC005537, BC025446, Bche, Bckdhb, Bhlhe40, Bnip3, Bsg, C1qa, C1qb, C1qc, C3, C4b, C4bp, C9, Calr, Canx, Caskin2, Cbr1, Cct5, Cd163, Cd302, Cd36,
Cd5l, Cd81, Cebpa, Cers6, Ces1c, Ces1d, Ces3b, Cfb, Cfh, Cfi, Cfp, Chordc1, Cish, Clec4f, Cnot12, Copg1, Coq10b, Cpb2, Cpn2, Cpox, Creld2, Csf1, Csf1r, Ctsb, Ctss,
Cxcl12, Cyb5a, Cyp17a1, Cyp2a12, Cyp2a4, Cyp2a5, Cyp2b9, Cyp2c40, Cyp2c68, Cyp2c69, Cyp2c70, Cyp3a13, Cyp3a16, Cyp3a41a, Cyp3a41b, Cyp3a44, Cyp4f14, Cyp4v3, Cyp7a1, Cyp7b1, D5Ertd579e, Dap, Ddx50, Dgat2, Dhcr24,
Diaph1, Dio1, Dmgdh, Dmpk, Dnaja1, Dnajb11, Dnajb9, Dnajc3, Dpys, Dsg1c, Dst, Dusp6, Ece1, Edem1, Eeig1, Egr1, Ehhadh, Eif4a1, Eif4g1, Elovl6, Eno1, Enpep, Epas1, Epb41, Ero1b,
Errfi1, Esr1, F5, F9, Fads6, Fasn, Fbp1, Fcna, Fetub, Fgf1, Fgl1, Fkbp4, Fkbp5, Flnb, Fmo1, Fmo5, Fn1, Fth1, Ftl1, G0s2, Gamt, Gas6, Gbe1, Gck, Gda,
Gfra1, Glyctk, Mtrnr2l7, Gm37515, Gm8893, Gosr2, Gpd1, Gpld1, Gpr155, Gpt2, Grn, Gsta3, Gstt3, H1f2, H2bc4, Hacl1, Hagh, Hamp2, Hba-a1, Hba-a2, Hbb-bs, Helz2, Herpud1, Hes6, Hexim1,
Hgfac, Hhex, Hlf, Hmgcr, Hnf4a, Hnrnpc, Hnrnpf, Homer2, Hopx, Hp, Hpgd, Hpx, Hs3st3b1, Hs6st1, Hsd11b1, Hsp90aa1, Hsp90ab1, Hsp90b1, Hspa13, Hspa5, Hspa8, Hsph1, Hyal1, Hyou1, Ide,
Igf1, Igfals, Igfbp4, Igfbp5, Il6ra, Ildr2, Inhbe, Inmt, Iqgap2, Irf7, Isyna1, Itih1, Itih3, Itih4, Itpr1, Ivns1abp, Klf13, Klf15, Klf3, Kng1, Kyat3, Lcn2, Ldlr, Lect2, Lifr,
Lman1, Lman2, Lpgat1, Lpin1, Lpl, Lratd2, Lrrc3, Lrrc58, Lrrc59, Lrtm1, Ly6a, Lyve1, Lyz2, Mafb, Magt1, Man2a1, Manf, Map2k3, Mapk14, Mapkapk2, Marveld1, Mat1a, Mavs, Mbl2, Mcfd2,
Tmt1a, Mgat2, Mgll, Mgst1, Mid1ip1, Mknk2, Mlec, Mmd2, Mme, Mmp19, Morf4l2, Msr1, mt-Atp6, mt-Atp8, mt-Co2, mt-Cytb, mt-Nd1, mt-Nd2, mt-Nd3, mt-Nd4, mt-Nd4l, mt-Nd5, mt-Nd6, Mt1, Mt2,
Mtss1, Mttp, Mup18, Mybbp1a, Myh9, Naa60, Nadk, Nampt, Nat8f2, Ndfip1, Nfic, Nherf1, Nmrk1, Nnmt, Noct, Nrep, Nrp2, Nt5e, Nucleolin, Odc1, Onecut1, Orm1, Orm2, Orm3, Ostc,
P4hb, Pah, Palld, Paqr9, Pcp4l1, Pcsk6, Pcsk9, Pcyox1, Pcyt1a, Pde4dip, Pdia3, Pdia4, Pdia6, Pdxk, Per1, Per2, Per3, Pgpep1, Phlda1, Picalm, Pik3r1, Pklr, Pm20d1, Pon1, Por,
Ppara, Ppp1r10, Ppp1r15b, Ppp1r3b, Prdx6, Prg4, Prkar2a, Prlr, Prodh, Prox1, Prtn3, Ptma, Ptp4a1, Pygl, Qsox1, Rab1a, Rab43, Rangap1, Rap2a, Rgn, Rhobtb1, Rida, Rnf213, Rorc, Rpn1,
Saa4, Sall1, Sar1a, Sar1b, Sardh, Sbk1, Sdc1, Sdc3, Sec23b, Sec24d, Sec31a, Sec61a1, Sel1l, Selenop, Serinc3, Serp1, Serpina10, Serpina11, Serpina3c, Serpina3m, Serpina3n, Serpina6, Shmt1, Sidt2, Siglec1,
Slc10a2, Slc12a4, Slc13a3, Slc16a12, Slc16a5, Slc16a7, Slc17a3, Slc22a26, Slc22a27, Slc25a15, Slc25a23, Slc25a25, Slc25a44, Slc26a1, Slc29a1, Slc34a2, Slc35b1, Slc37a4, Slc39a14, Slc40a1, Slc46a3, Slc47a1, Smarca2, Sord, Sparc,
Spp2, Srebf1, Srm, Srsf1, Srsf3, Ssr1, Ssr3, St3gal4, St3gal5, Stip1, Stt3a, Sult1a1, Sult1d1, Sult2a2, Sult5a1, Surf4, Synpo, Syvn1, Tat, Tcn2, Tef, Tfrc, Tgm1, Tgm2, Thrsp,
Tk1, Tkfc, Tm9sf2, Tmed2, Tmem33, Tmem37, Tns1, Top1, Tpcn1, Trabd, Tram1, Trf, Trim24, Trim25, Trp53inp2, Tsc22d3, Tsku, Tspan31, Tspan4, Ttc23, Ttc38, Ttpa, Tuba1c, Twnk, Txndc5,
Txnrd1, Ubr2, Uggt1, Ugt1a5, Ugt2a3, Ugt2b1, Ugt2b34, Ugt2b37, Ugt3a2, Upp2, Urad, Uso1, Usp2, Vegfa, Wfdc21, Wwc1, Xbp1, Xdh, Xpot, Ywhag, Zbtb20, Zbtb7a, Zfr, Znfx1

Down-regulated or lower (498):
Akr1c6, Osgin1, Rpl23a, Acadvl, Abcb11, Nsdhl, Scap, Slc7a2, Inf2, Etfa, Slc8b1, Fus, Haao, Pcdh1, Phyh, C6, Hnrnpk, Aox3, Entpd5, Serpina1d, Ttr, Vwa8, Pcbd1, Apoa5, Sult2a8,
Echdc3, Cdo1, Erbb3, Klf9, Amdhd1, Lap3, Oga, Tubb4b, Egfr, Cald1, Gapdh, Rbp4, Gm29216, Atp5f1b, Dhdh, Aldh1a1, Tpi1, Sec14l2, Uqcrc1, Pank1, Fdft1, Gbp6, Agxt2, Cd74, Pnpla8,
Dbi, Adh4, Brap, Ugt2b35, Ephx1, Nqo2, Lhpp, C130074G19Rik, Cth, Grhpr, B2m, Nhsl3, Oat, Rpl41, Zfand6, Hnrnpu, Gstm1, F10, Ethe1, Cyp8b1, Cyb5b, Slc16a2, Stra6l, Hadh, Idi1,
Vtn, Ephx2, H2-K1, Abcc6, Mtus1, Ces1f, Sdha, Serpinc1, Adipor2, Tmem106b, Tprkb, Cyp4a14, Fgg, Mup19, Apof, Gabarapl1, Serpina3k, Hspa9, Acads, Depp1, Hsd17b11, Hebp1, Cs, Cyp2d10, Etfdh,
Tmt1b, Pcbp2, Etnk2, Cd164, Lars2, Saa1, Elovl2, Abcc3, Dazap2, Hamp, Ass1, Amacr, mt-Co3, Mup3, Ireb2, Eif5, Sptbn2, Rtn4, Apoc1, Klhdc7a, Ctsh, Arrdc3, Tgtp1, Glo1, Aldh7a1,
Scarb1, Rpsa, Hsd17b12, Chdh, Mup10, St6gal1, Ndrg2, Mtch2, Creb3l3, Dapk1, Lrp1, Serpina7, Acsl1, Bcl6, Sod1, Plin2, Echs1, Mug3-ps, Rps2, Lipc, Mup14, Acat1, Sephs2, Mup7, Camk1d,
Coq8a, Gm28438, Gstm6, Ubxn1, Tmem176b, Aldh1a7, Wdtc1, Acss2, Retreg1, Mug7-ps, Ndufs2, Kat2b, Decr2, Slc38a3, Chchd2, Acot12, Mug2, Pcyt2, Cox8a, Ppia, Ghitm, Idh1, Mup15, Hectd2, Arsa,
Serping1, Rarres2, Cyp3a11, Kif1c, Rdx, Ubb, Chchd10, Psap, Serpina1c, Gclc, Dcn, Sqstm1, Itih2, Krt18, Klhl24, Cyp26a1, Stard7, Coxfa4, Slc19a2, Abcg8, Serpina1e, Mug1, Krt8, Qdpr, Cluh,
Gstz1, Cops6, Gstm3, Eef1a1, Slc25a47, Hmgcl, Cideb, Vcp, Rdh11, AI182371, Ptprk, Bdh1, Acat3, Serpina1a, H2-T23, Ptms, Slco1a1, Slc25a22, Slc10a1, Cyp1a2, Iigp1, Ddt, Psmd2, Dpyd, Elovl5,
Pink1, Tmbim6, Rpl3, Hmgcs2, Npc1, Selenbp1, Lactb2, Apoa2, H6pd, Furin, Gpcpd1, Abat, Crp, Pnp, Cyp2c54, Ca3, Lamp2, Gm4952, Creg1, Ubc, Abcd3, Serpinf2, Txnip, Agtr1a, Crot,
Hsd3b7, Ppm1k, Agxt, Cisd1, Pnpla2, Irgm2, Acsl5, Dhrs3, Upb1, C2cd2, Cyp2j5, Idh3b, Aldh1l1, Anp32a, Eps8l2, Plg, Fdps, Dcaf11, Cox6a1, Psmd11, Slc27a2, Hnrnpl, Scd1, Mlxipl, Fabp1,
Kynu, Ceacam1, H2-Q10, Aqp9, Ndufb9, Hadhb, Apoa1, Saa2, Serpind1, Gc, Apon, Gjb1, Acadl, Apoc2, Cox4i1, Asgr1, Atp11c, Aldh4a1, Hc, Vnn1, Bckdha, Slc25a1, C1s1, Apoh, Gpx1,
Fgb, Clu, Pzp2, Uox, Lgals9, Slc4a4, Atp5pb, Acadm, Pigr, Rdh9, Glud1, Cbs, Hectd1, Abcc2, Acaa2, Comt, Cat, mt-Co1, Rpl4, Acaa1a, Gbp10, Retsat, Mup1, Insig2, Slc38a4,
Cpn1, Sdhd, Sc5d, Hbp1, Uqcrc2, Lpcat3, Col18a1, Cyp4a10, Thrap3, Hsd17b4, Eif4b, Dhcr7, Hpd, Myo1b, Got2, Hal, Acox1, Tdo2, Sun2, Lasp1, Cyp2f2, Klkb1, Sgms2, Igfbp2, Gch1,
Ces3a, Morf4l1, Aldh2, Psmd3, Cyp2c50, Sema4g, Ttc39c, Srsf5, Nr1d1, Kif1b, Eef2, Rbm33, Nat8f1, Ranbp10, Ly6e, Cyp2d9, BC004004, Fah, Prdx5, Ube2h, Aass, Cyp2e1, Hsd17b6, Mup16, Lipa,
Bhmt, Tgoln1, Tars1, Atp5mc3, Gnas, Rps4x, Eif3a, Agpat3, Apom, Acox2, Apoc4, Prkd3, Uba52rt, C1ra, Igfbp1, Gldc, Fermt2, Slc25a42, Rcl1, Aadac, Pttg1ip, H2-Q7, Gstm7, Sdc4, Ech1,
Aspg, Mdh1, Lpin2, Park7, Lrg1, Eif1, Aldh8a1, Pnpla7, Gcgr, Col5a3, Acaa1b, Gstm4, Aqp8, Fbxo21, Ambp, Sigmar1, Hadha, G6pc1, Acbd5, Tymp, Lamp1, Ces2a, Tmprss6, Pck1, Dlc1,
Slc2a2, Csad, Pemt, Cldn1, Pbld2, Ppp1ca, Sgk2, Ppp2r5a, Hpn, Aldh9a1, Apoa4, Ctsl, Atf5, Arl6ip1, Apoc3, Gstt2, Gls2, Tpt1, Cyb5r3, Fads1, Fpgs, Mup20, Cyp3a25, Qprt, Rnf125,
Enpp3, Nipsnap1, Ces1e, Serpina1b, Fga, Clpx, Atp5f1a, Cyp2c29, Mup11, Cyp51, Tab2, Rmnd5a, C8a, Ptprf, Stard10, Abcb4, Gstp1, Evi5, Tor1aip2, Psen2, Adh5, Ces2e, Nfkbia, Oaz1, 2900026A02Rik,
S100a10, Scp2, Apoe, Id2, Nbr1, Eci2, Cpt1a, Cps1, Pcx, Azgp1, Slco1b2, Tlcd4, H2-D1, Rdh7, Srrm2, Asgr2, Sdhb, Cyp2c67, Lonp2, Angptl4, Abca8b, C1rl, Hmgcs1

Gene list: Bmal1 Liver Knockout ZT4 GSE70497
Study: GSE70497
